Post-Translational Exon Skipping Cutll1 H3B-8800 GSE139616 1
Homo sapiens, Enrichr library RNAseq Automatic GEO Signatures Human

Study: GSE139616
Set type: genes differentially expressed between conditions of a GEO RNA-seq study

Up-regulated or higher (250):
CTD-2132N18.3, ZNF227, KDM2B, BORCS7, WDR43, COL12A1, NPR3, AOC3, SGF29, ZNG1E, ZNF629, PIM1, ADGRE1, PDRG1, C19orf48P, ZNF416, ZNF177, PPP1R36, NR1D1, HNRNPA1P21, CCDC13, ZNF286B, ZNF329, SDCBP2, RP1,
DFFB, AJUBA, NRARP, PRAG1, HMGN1P13, YY2, CCDC81, RARA, KDM3A, CCR8, IQUB, CYP3A7-CYP3A51P, LRIG3, KCNT1, NUMBL, MTA2, SLC39A7, RIGI, RETREG3, MTSS2, RP11-11A9.1, UBE2J2, YKT6, SIRT6, RP11-361M10.3,
PRPF3, PAQR7, PROM2, ASPHD2, MBOAT4, TMEM158, QRICH1, ARMS2, PES1, LPIN1, FCF1P2, YAF2, RNF121, HARS2, RP4-791K14.2, MCTS2, CCDC9, RRP9, JMY, TGFBRAP1, GJC2, ZNF140, ZNF793, FAM133B, DRC1,
KCNJ16, NLE1, PIAS4, DOLPP1, GLMP, KMT5A, RP4-613B23.5, RAB28P5, DTX1, DDR2, ACTR5, FBXW4P1, FREY1, LVRN, MYBBP1A, TSPAN13, TNFSF13B, JMJD6, THAP3, OXTR, SCAF1, AIRIM, NBPF13P, SYTL2, SAPCD2,
CDYL2, RASL11A, MAP2K7, SHC1, SMG9, CCR6, AF165138.7, ZNF74, NANOS1, RP11-795F19.5, ZFP92, FGF18, PKMP3, PRICKLE3, CEPT1, TRGC1, GMEB2, RP5-1052I5.2, EPHX1, CLEC3B, AC084219.2, PRR18, ICOS, DHX38, NELFA,
TXNL4B, OR10T1P, ZNF426, VPS18, ZNF35, RGS1, SMIM7, LRIT3, MICB, FDXACB1, COQ8A, SFT2D3, ADAT3, CD200R1, RRP12, SAT1, HRAS, INPP5K, MPZL2, ADORA2A, GDF10, NAGPA, PTPN7, SKI, RP11-460N20.7,
MAF, SH3TC1, MYLK2, MED13L, CTNND1, WRAP53, AHDC1, PHKG1, ALKAL2, EPGN, MINAR1, TSC22D4, ZNF256, RANP4, SP2, SNURF, RGS14, OVGP1, DUS3L, KLHL18, EARS2, U2AF2, PCNX3, RHOQP1, SGTA,
ZFP69B, SYS1-DBNDD2, RP11-330H6.5, RNF39, ZNF559-ZNF177, APCDD1, TWNK, MEIOC, LRTM3, CHRNA9, SMYD5, UBALD1, ZNF561, HAVCR2, RP3-370M22.8, ZNF343, CEBPZ, TRIM4, TFAP4, ARFIP2, ATP2B1, MTPAP, KCNE5, RELA, ERVK3-1,
ORC6, THSD1, ZNF740, ZBED6, KLHL21, HAPSTR1, MN1, RP11-166B2.1, UFM1, RTL9, BCO2, ITPKB, ZNF394, JPH2, CCNE1, RP11-108F13.2, YY1AP1, MTG2, PFKFB3, TATDN2, CTU2, WTIP, SERPINC1, TNFRSF12A, HUS1,
RP11-96A1.4, ZNF285BP, TMEM222, CMYA5, UBOX5, ICE1, AL365181.1, THUMPD2, ZNF263, DPH2, DCHS1, PRPF39, POLK, FOXE3, FOXJ3, RPL32P29, PHRF1, TMEM201, NRDE2, SMN1, SVEP1, BMF, METTL16, AOC2, TRGV2

Down-regulated or lower (250):
ABHD3, ABRAXAS1, ACADSB, ACSS1, ACY1, AHCYL1, ANKRD13A, ANKRD20A5P, ANKRD26, APOL1, APOL3, ARSG, ASAP1, ATG7, ATP1A3, ATP6AP1L, BCKDK, BECN1, BIVM-ERCC5, BRCA1, BRIP1, CCDC102B, CD1A, CD38, CDC45,
CDK9, CENPK, CEP128, CEP78, CHAF1B, CKLF, CLASP2, CLEC16A, CNDP2, COCH, COG2, COG6, COPA, CTNNAL1, CTPS1, CYP4V2, CZIB, DAAM1, DCAF6, DDX60, DENND5A, DESI1, DHTKD1, DHX35, DNAJC21,
DNASE1L1, DNMT3B, DOCK11, DPH6, DROSHA, DSCAML1, DYNC1I2, DYNC2LI1, DZIP3, EFR3A, ELP1, EMB, EMID1, ENOX2, EPB41L5, EPHX2, ERLIN2, ERMAP, FAHD2A, FAHD2CP, FAM114A2, FAM86C2P, FAM86JP, FANCI, FANCL,
FIRRM, FLNB, FN3KRP, GALNT12, GALNT7, GBP3, GINS4, GPHN, GPRASP1, GREB1, H6PD, HACE1, HAUS4, HGSNAT, HSD17B8, IDE, IFT88, IRAK4, ITPR2, IWS1, KIF15, KIZ, KLHL22, KTN1, LAS1L,
LEPROT, LPCAT3, LRRFIP2, LYRM1, LYRM7, MAGI3, MAN2B2, MAPDA, MCCC1, ME2, MFAP4, MIB1, MLH1, MPI, MRE11, MROH8, MTG1, MTHFSD, MTURN, MYH10, NADK2, NASP, NBAS, NDUFA10, NEK9,
NIT2, NPTXR, NR1H3, NRIP3, NSUN2, NT5M, NUTM2D, NVL, OARD1, OAS3, OMA1, OPA1, ORC2, OSBPL3, PAAF1, PACS1, PAK1, PARN, PARP14, PARP8, PCGF6, PCID2, PCYOX1L, PDE9A, PFN2,
PHF7, PHKB, PIGV, PLEKHA8, PMS1, POLA1, POLD3, PPP1R21, PRKAA1, PRKCI, PRPSAP2, PTPN18, PTPN3, PTPRM, RAB28, RAB37, RAB9B, RBBP9, RBM12, RBMXL1, RECK, REPS1, RFC1, RP4-740C4.5, RPS6KA3,
SAMD9L, SCAPER, SCMH1, SDCCAG8, SHMT1, SIRT5, SLC16A10, SLC25A23, SLC38A3, SLC4A4, SLK, SORD, SPAG1, SPDYE3, SPIDR, SRBD1, SRR, ST3GAL3, STRBP, STX16, STX17, STX18, STXBP1, STXBP5L, SWI5,
TAF15, TBC1D16, TBC1D31, TBC1D5, TCFL5, TECPR2, TEX261, TFCP2, TIMMDC1, TK2, TLN2, TMCO4, TMEM106C, TMEM218, TMEM237, TRANK1, TRBV9, TSEN2, TSHR, TSLIG1, TSPAN2, TTLL1, U2SURP, UBA2, UBA6,
UBE2Q2, UBE4B, UBLCP1, UGGT1, USP25, USP40, USP48, UTP4, UTP6, VCL, VIPAS39, VPS8, VRK3, WBP4, WDR31, WDR70, WDR77, XRCC1, XYLB, YBEY, ZCWPW1, ZDHHC16, ZFYVE16, ZNF326, ZWILCH
